Gene list: TET2_KO_GDS4287_431_mouse_GMP - bone marrow progenitor population
Species: Mus musculus (genes given as human orthologs)
Database: Harmonizome dataset GEO Signatures of Differentially Expressed Genes for Gene Perturbations
Study: GDS4287
Link: http://www.ncbi.nlm.nih.gov/geo/query/acc.cgi?acc=GDS4287
Set type: gene perturbation
Association: gene-gene associations by differential expression of gene A following perturbation of gene B
Measurement: gene expression by microarray

Increased expression (236):
AASDH, ABCC4, ABTB2, ACSF2, ACTG1, ACTL9, ACTRT1, ADAM19, ADAM8, ADAMTS5, ADAMTSL4, ADAT2, ADGRE1, ADGRG3, ADH4, AGMO, AKIRIN2, AKR1C3, ALPK3, APOA5, APOOL, ARFGAP1, ARHGAP33, ARHGAP36, ARHGEF9,
ASTE1, ATP2B4, BACH2, BARHL2, BATF2, BNIP1, BRD8, BTF3, BUD23, C2CD2, C8B, CADPS2, CALHM6, CANX, CAPSL, CARMIL3, CCHCR1, CCL3L3, CCL4, CCNC, CCR1, CD200, CD74, CDA, CDR2,
CDS2, CEP250, CHFR, CLINT1, CLPTM1, COPZ2, CRELD1, CST5, CUBN, CWF19L2, CXCL3, CXCR2, CYRIA, DACH2, DDX52, DENND2C, DHX15, DMC1, DMRTB1, DNAAF11, DTX1, EFEMP2, ELMO1, ESD, FAM131A,
FAT1, FBXO32, FCER1A, FHIP2B, FKBP9, FSCN1, GALNT12, GARIN2, GBP3, GBP6, GEM, GEMIN7, GFOD2, GLCCI1, GPR108, GPR155, GPR18, GRIK1, GZMK, H3C8, HADHA, HDAC4, HPS5, IFI44L, IL15,
INPP5E, KDM4A, KDM7A, KHK, KLHL4, KLK11, LAMA4, LARGE1, LPAR1, LRCH2, LRP1, LRRTM3, LSM5, LYPLAL1, MAMDC2, MAOB, MBOAT4, MCTP2, MEIOB, METTL17, MMACHC, MRC1, MRPL18, MRPL28, MTTP,
MYL10, MYLK3, MYO10, NAPSA, NLRC5, NOTCH1, NPC1L1, NT5DC3, NUCKS1, OMD, OPRM1, PDK2, PHLDA1, PI4KB, PIK3AP1, PKD2L2, PLS3, POU2AF1, PPARGC1A, PPP6C, PRIMPOL, PRKCH, PROCR, PROKR1, PRR5,
PRSS16, PRSS58, PSMC6, PSMD7, PSTK, PTK2B, PTPA, PTPN20, PTPN3, PVALB, RAP1GAP2, RBCK1, RBM44, RECK, RIBC1, RPL10, RPL38, RSKR, RUNDC1, RUNDC3B, RWDD2A, RWDD3, S100A1, S100A4, SDC4,
SDK2, SDR42E1, SELENOT, SELP, SEMA5A, SEPTIN12, SEPTIN14, SFRP4, SFXN4, SGSM2, SHF, SLC16A7, SLC48A1, SLC6A20, SLC9A2, SMC6, SNRNP40, SOX6, SPACA4, SPAG1, SPATS2, SPC24, SPIB, SPON2, SRP72,
ST6GALNAC2, STARD6, STK35, SYCE1, SYPL1, TACSTD2, TBC1D10A, TELO2, TEX13B, TGFBI, TIFA, TLE5, TLL1, TMEM171, TMEM184B, TMEM208, TMEM86B, TMOD4, TNFRSF14, TRIM37, TRIM41, UPB1, UQCRFS1, VASH2, VTA1,
WRAP73, ZBTB24, ZBTB42, ZBTB49, ZC3HAV1L, ZCWPW2, ZFYVE9, ZNF280D, ZNF616, ZNF878, ZSCAN29

Decreased expression (234):
AADAC, ABCA4, ABCC2, ABHD14B, ACADS, ACE2, ACOD1, ADCY10, ADCY6, AGTPBP1, AHCTF1, AKAP8L, ANGPTL6, ANXA6, AP1S3, APCS, APOA2, ASAP2, ATG3, AUNIP, BAIAP3, BEND6, BMP15, BMP2, BORCS8,
BTLA, CALN1, CASS4, CCDC157, CCDC160, CCDC73, CCNB1IP1, CD47, CELSR3, CFAP70, CHAC1, CLDN2, CLEC2L, CLIP2, CMA1, CNN3, CPQ, CRNKL1, CTDSP1, CTDSP2, CTSE, CYB561, CYP4F2, CYSLTR1, DDN,
DDX3Y, DDX4, DECR2, DHCR24, DHX37, DNMT3L, DPM1, DRC10, DUSP9, EAF2, ELL2, EMCN, EMP2, ENAH, EXOC4, FCSK, GFM1, GNS, GPC2, GPR15, GPR34, HACD4, HAO1, HESX1, HIVEP1,
HNRNPF, HS3ST1, HSD3B2, HSPB8, HYPK, IFT172, IFT57, IGSF9, IL22RA2, IL23A, ING4, INPPL1, INSC, INSL5, IZUMO4, KATNB1, KBTBD4, KCNQ4, KDM5D, KIF14, KIF15, KIF28P, KIF3B, KLC3, LGALS12,
LGMN, LHFPL6, LIG4, LIM2, LIMD2, LIN28A, LPXN, LRRC39, MAMDC4, MAZ, MCUB, MED19, MEFV, MGST1, MOGAT2, MPPED2, MPZL3, MRM3, MRPS21, MVB12A, MYZAP, NAP1L3, NAV3, NCF4, NDUFB8,
NFYC, NHSL1, NKX3-2, NMT1, NOC2L, NPM1, NRDC, NRG3, NSD2, NUDT17, OASL, OLR1, OPTN, PARM1, PCTP, PDE6C, PEG10, PER1, PFN2, PHC1, PHGDH, PI4K2B, PIK3R4, PKP3, PLCXD2,
PLEKHG2, PLEKHG4, PLVAP, POMGNT2, POSTN, PPM1G, PRKAB1, PRKCQ, PSMD8, PTGIR, PURB, RAI2, RASGRP4, RBM11, RBM43, REM2, RFLNB, RFWD3, RHBDD3, RHCG, RNASEH2B, RNASET2, RNF40, RNPC3, RP2,
RPL17, RPL26, RPS14, RRH, SAMD4A, SH3D19, SIX1, SLC22A23, SLC25A17, SLC25A33, SLC35D3, SLC41A2, SLFN12L, SLU7, SMARCD3, SMOC2, SOX30, SPA17, SPECC1L, STIL, STX7, STXBP6, TARBP2, TEPSIN, TESC,
TEX26, TICAM1, TM4SF4, TMEM88, TNFAIP6, TNS4, TPH2, TRAIP, TRIP6, TRPC6, TSHZ3, TSPAN3, TSPO2, UBE2L3, VIRMA, VIT, VPREB1, VPS37A, WBP1, WDFY1, XPO4, YBX3, ZC3H12D, ZCCHC7, ZDHHC14,
ZDHHC2, ZDHHC23, ZFHX2, ZFYVE26, ZMAT3, ZNF469, ZNF536, ZNF579, ZNF658
